# CPC013 A549 6H-BRD-K58547240-10.0

Organism: Homo sapiens
Source: Enrichr library LINCS L1000 Chem Pert
Set type: genes differentially expressed after treatment with a drug or compound
Resource: https://clue.io/

Up-regulated or higher (71):
ADAMTS2, ADGRB1, ADGRB3, AK2, ALDH3B1, APLNR, ARL3, ARMH3, ASIC2, ATP6V0C, B4GALT3, BAHD1, BCAT1, BEND5, BEST2, BIN1, BLNK, BLOC1S1, CACYBP, CALM1, CAPRIN2, CCL19, CCL5, CCNB1, CDC45,
CDK10, CDV3, CENPM, CHRNG, CLDN18, CLSPN, CREB3L1, CREBBP, DEPDC5, DNAH3, DOCK2, DPP4, ECEL1, EHD1, EHMT1, ELK1, EPHB1, ERLIN2, FGFR3, FLT1, FMO2, GABRR2, GGTLC2, GPATCH8, GPER1,
GULP1, GYS1, H4C4, HACD3, HEMK1, HESX1, HLA-DMA, HLA-DRA, HLF, HLTF, HNF4A, HNRNPH2, IPO13, KDELR2, MAN2B1, NUDT7, PGRMC1, RAB5A, SCP2, TMED10, TNFRSF4

Down-regulated or lower (107):
ACKR4, ADK, AGXT, ALOX5AP, API5, ARL2BP, ATF1, BIRC5, BMP3, BNIP3, BRD3OS, CALU, CASP1, CDC42, CLEC7A, COLQ, CRK, CTTN, CUL5, CUL9, CXCL2, CXCR5, DIMT1, DLEC1, DTNA,
DTNB, EDA2R, EIF5A, ENDOU, ERBIN, ERG28, EYA2, FAH, FPGS, GAPDH, GRM4, HAVCR1, HBB, HNRNPA3, HNRNPH3, HUNK, IBTK, ID3, ID4, IDH3B, IER3IP1, IFNA2, IGF1R, IGHMBP2, IGSF3,
IL16, IL22RA1, IMPDH1, ITGB5, ITGB6, ITPR1, JUN, KCNK5, KDM4A, KIF5C, KLHL26, KLK13, L1CAM, LETM1, LHX1, LMX1B, LPCAT4, MARS1, MFNG, NOX4, NPM1, NPR2, NPRL3, NPY, NR4A3,
NRF1, NRP1, NSUN6, NUDT21, OGFRL1, OLFML2B, PATJ, PGRMC1, PKLR, PPAN, PPFIBP2, PPIA, PPP1R14D, PRAME, PRDM5, PRNP, PSMD10, PTPRJ, RAB11FIP2, RENBP, RRAGA, SLC66A2, SMC3, TAPBPL, TCF3,
TCFL5, TM4SF1, TMEM161A, WFDC8, WSB1, WSB2, XPO6
